Silenced gene: C17orf75
Species: Homo sapiens
Database: CM4AI KOLF21J CRISPRi Gene Perturbation Atlas, Harmonizome

Up-regulated genes (230):
CATIP, SMIM5, CACNA1S, CATSPER1, MS4A4E, VSIR, SMIM17, CHAF1A, ASB9, ACKR5, DAZAP1, HES5, PCDHGB6, DACH2, DES, SLC1A3, LOC114841035, SLFN11, EPOP, IGFL4, ZNF575, SLC51B, CLEC19A, BTK, MDFIC2,
FAM9C, CARD18, C13orf46, THEM5, CAB39, LRRK2, SH3TC2, PLA1A, NDST4, MAMDC4, PCDHGB3, LY6G6D, OR51A4, WFDC11, PRSS21, LANCL3, SERPIND1, IL21R, AKAP14, ZNF573, ITIH6, KRT222, SEPTIN14, BHLHA9, ACKR1,
OPRL1, CYP17A1, C2orf66, UQCRC1, IL17B, DPP3, EFCAB12, WDR72, PNPLA1, LOXL3, CCDC42, ETV2, CARMIL2, CCDC122, RERGL, TRPV5, EMC10, ERICH4, ANXA2R, MNAT1, LEPROTL1, FOXC1, LCN12, TTLL2, MS4A14,
PCDHAC2, RNF41, GRAP2, GJA3, NTRK3, FOXA3, FIMP1, ESAM, HSPB9, SLCO1A2, SLCO2B1, SHCBP1L, SPEM3, ITGAD, AHDC1, C1QTNF9, OC90, OR52E8, WWC3, C15orf62, TAS2R43, OR5A1, NSUN6, MPZL2, FOXQ1,
OSR1, FBXO40, GLUD2, SLC2A7, HCRT, NAA11, P2RX6, SLC1A2, HPS3, RP1, PSPN, ADAD2, SF3B4, GOLGA8T, STPG3, PIK3C2G, PRR27, PCDHA7, MYT1L, SCN10A, CFAP74, RYK, ARHGEF38, FUT8, ZDHHC21,
CFHR3, TUBA8, PAX3, GALNT13, GRK6, LAMB4, NKTR, SELENOF, EDN3, SLC35A3, GOLGA8H, MNX1, CYP2E1, SIGLEC11, CORT, NAPSA, MFAP5, PLEK, GPR26, CPO, LY96, WFDC1, CFAP99, HSD3B7, LRRC10B,
CDC5L, DCAF4L1, ALKBH6, TAS2R1, TUBA3E, GOLGA8N, CPA2, ZNF324B, MIA, BCL2L15, SLC25A41, CATSPER3, PAG1, MAGEA8, PDE7A, SERPINA10, UTS2B, KCNJ1, CLRN2, FAM3D, TM2D1, CDC20B, GJA9, CHRNG, TXLNA,
DDX39A, EGFL6, ARNT, RHCE, OR13A1, AGXT2, BHLHE23, CAV3, SOX5, OR56B1, BPIFB2, OR1B1, SKOR2, ACKR3, RAX, TBXA2R, ALS2, SLC39A12, SHPRH, LRRC63, ADAM18, GGA1, ACOT1, C8orf74, KANSL1L,
ALDOB, RBP3, SSTR3, PDE6A, DNAJA1, CRYBB3, SPIB, DQX1, FPR1, CCDC197, NHLRC1, HSD17B8, NOX1, TMEM217, GXYLT2, RDH8, TUBB8, ZC3H12D, MTDH, SPATA3, CCNL1, CMPK2, PCDHGA4, HRCT1, CFAP43,
OVCH1, MEOX1, ADGRE1, NDUFAF2, PSMA8
